Gene list: SPCS3
Species: Homo sapiens
Database: Harmonizome dataset CM4AI KOLF21J CRISPRi Gene Perturbation Atlas
Description: signal peptidase complex subunit 3 homolog (S. cerevisiae).  (NCBI Entrez Gene Database, 60559)
Set type: gene perturbation
Association: gene-gene perturbation associations by differential expression of gene A following perturbation of gene B
Measurement: gene expression by RNA-seq

Increased expression (317):
NKX2-5, ADGRE3, NPPC, SCN2A, RAI2, CD1C, NANOS3, MAGEA2, PDIA2, ATG9B, TMEM243, BTLA, ATXN7L2, WNT3A, HES3, SIGLECL1, NIPSNAP3B, LOC390937, DDX47, DDX43, MICAL2, FAM3B, KLHL34, OR5P3, CD7,
LURAP1L, EGFLAM, SPOCK2, NECAB3, SLC6A1, OR52H1, BOLA2B, ATXN7, SPNS2, CRIP2, LGR6, NPIPA8, FAM216B, ATOH7, LGALS4, ETV2, ACY3, SPACA5, TPPP, TNFSF4, RAMP1, DGKG, PTGER1, SFTPD, NME8,
LMO1, CACNA1F, XCL1, ASB17, RSPO3, STAG3, SFXN3, TNFSF10, GYPE, KCNMB1, GPR26, FBXO4, SLC23A1, ACRBP, SPMIP11, CCN5, NOTCH2NLA, DEPP1, GGTA1, ALPG, CFAP65, STYXL2, GBP3, ZNF728, KY,
GPX6, RHCG, SLC2A2, APOBEC3G, MINAR2, AJM1, SPMIP1, SAXO5, CFAP144, DNAAF19, SMIM47, FAM240A, C17orf113, OR52P1, H2AC7, LHFPL7, GSTT4, CBY2, DEFB131B, FREY1, NEDD4, TMEM40, ERVH48-1, MYOT, PRR18,
SPMIP4, RUNX3, TPTE, AWAT2, OVOL3, OR52D1, CBLN3, FCGR2A, TRIM67, TEX101, TMIE, PIWIL3, SPDYE17, ASB4, GRAP, LY6K, KCND3, FAM228A, ABCA8, GATA4, PRDM7, FAM107A, OR10AG1, BARX1, CNTFR,
CELA2A, CCR2, DMP1, ANKRD33, WFIKKN2, VAX2, CFAP126, RAB40A, CD27, OR56A3, PLCD4, DNAH10, HSD11B1, AMIGO2, HS3ST6, P2RX7, CPM, TMIGD2, ABHD1, OTP, PCDHAC2, GLIPR1, PRSS57, SCGB1A1, ADAP1,
GNG8, CPO, EBLN1, MAMDC4, TBXA2R, DRD4, AGAP2, AMN, C2CD4B, WNT7B, P2RX2, P2RX1, GTF2A1L, CD28, CCDC27, GABRR1, CDH10, BTNL8, CLRN1, NOX1, CDHR5, CDHR4, NCR1, KLK6, KLF1,
INHA, IP6K3, ZFP92, NUTM2F, ZNF835, LRRC24, ALDH2, ALDH1A2, PSMA8, ZBED6, CD8A, ZNF396, NELL1, SLX1B, COL12A1, LIF, ANXA9, ICAM5, SHISA3, FLNC, CREB5, PLA2G5, WNT4, PHOX2A, NPY2R,
LAMB3, FAM81B, POTEF, GPT, FUT5, GPR78, AMIGO1, MTO1, SYT7, ZNF862, ADCK1, ARHGAP27, KIAA1614, MED21, ZNF664-RFLNA, LFNG, CERK, RNF43, FOXH1, CANX, KLF8, MDH2, SYF2, RACK1, VMA22,
FBXO36, KRT18, EMC7, YIF1A, GPC1, CHN1, CFAP36, RARS2, POU3F1, HAAO, DDOST, RAB7A, SNX29, RARB, ASPHD1, RPS24, AGTRAP, MICU3, GPRC6A, TAF12, MED7, ADAMTS12, NXF1, SUN2, RWDD2B,
SOX7, OXSR1, RPS27, POU6F2, UNC13A, KCTD15, RNF187, HSP90B1, EXO1, LNPK, FAM228B, UBB, SLC39A14, OPCML, IKBKE, ASL, HSPBP1, LDB2, TOR1AIP2, MFSD8, BICRAL, HSD17B3, PID1, ELK3, LIFR,
EPHA1, CKAP4, LNX2, SLC2A3, SRSF1, TECR, KMT2E, ADI1, CREB3L4, FAM86B1, NDUFB6, ZCWPW1, TMEM200B, CFAP77, BEX2, SPINK2, TMSB10, SULT1C2, NUDT4B, CDC42BPG, SCARA5, TPRG1, KLB, TPK1, FBXL20,
VIPAS39, NDUFC2, TXNIP, BAG1, SRSF11, MAF1, RDH5, NSFL1C, LIPT2, GMPPB, TECPR2, MAP3K9, UBC, PHGDH, TXNRD1, MED28, UBALD1

Decreased expression (136):
- JHY (junctional cadherin complex regulator)
- KCNJ3 (potassium inwardly rectifying channel subfamily J member 3)
- CIITA (class II major histocompatibility complex transactivator)
- TNFSF13 (TNF superfamily member 13)
- KCNIP3 (potassium voltage-gated channel interacting protein 3)
- MMP26 (matrix metallopeptidase 26)
- ATG4D (autophagy related 4D cysteine peptidase)
- ATP4A (ATPase H+/K+ transporting subunit alpha)
- SLC22A4 (solute carrier family 22 member 4)
- GRM2 (glutamate metabotropic receptor 2)
- SIAE (sialic acid acetylesterase)
- SLC34A2 (solute carrier family 34 member 2)
- ITIH4 (inter-alpha-trypsin inhibitor heavy chain 4)
- TMEM86B (transmembrane protein 86B)
- MGAT5B (alpha-1,6-mannosylglycoprotein 6-beta-N-acetylglucosaminyltransferase B)
- PLA2G4B (phospholipase A2 group IVB)
- TMEM132E (transmembrane protein 132E)
- SLC25A42 (solute carrier family 25 member 42)
- GABBR2 (gamma-aminobutyric acid type B receptor subunit 2)
- SMIM38 (small integral membrane protein 38)
- NAA80 (N-alpha-acetyltransferase 80, NatH catalytic subunit)
- ZNF77 (zinc finger protein 77)
- GSG1L (GSG1 like)
- ASB2 (ankyrin repeat and SOCS box containing 2)
- PTK2B (protein tyrosine kinase 2 beta)
- PCDHGC3 (protocadherin gamma subfamily C, 3)
- ZNF570 (zinc finger protein 570)
- NAGPA (N-acetylglucosamine-1-phosphodiester alpha-N-acetylglucosaminidase)
- PCDHB12 (protocadherin beta 12)
- GGT1 (gamma-glutamyltransferase 1)
- PCDHA9 (protocadherin alpha 9)
- AKAP6 (A-kinase anchoring protein 6)
- NHSL3 (NHS like 3)
- CD1D (CD1d molecule)
- DHDH (dihydrodiol dehydrogenase)
- SLC13A5 (solute carrier family 13 member 5)
- GCOM1 (GCOM1, MYZAP-POLR2M combined locus)
- RELN (reelin)
- FERMT3 (FERM domain containing kindlin 3)
- TEKT5 (tektin 5)
- DAPL1 (death associated protein like 1)
- S100A16 (S100 calcium binding protein A16)
- ADAM7 (ADAM metallopeptidase domain 7)
- ZNF624 (zinc finger protein 624)
- NTF4 (neurotrophin 4)
- EVA1B (eva-1 homolog B)
- UFSP1 (UFM1 specific peptidase 1)
- CCDC78 (coiled-coil domain containing 78)
- TTF2 (transcription termination factor 2)
- IL6ST-DT (IL6ST divergent transcript)
- CBX7 (chromobox 7)
- BCL3 (BCL3 transcription coactivator)
- DPPA2 (developmental pluripotency associated 2)
- GPC6 (glypican 6)
- MTG2 (mitochondrial ribosome associated GTPase 2)
- MUC4 (mucin 4, cell surface associated)
- ZNF607 (zinc finger protein 607)
- SRSF7 (serine and arginine rich splicing factor 7)
- ANKS6 (ankyrin repeat and sterile alpha motif domain containing 6)
- ACTN4 (actinin alpha 4)
- ATXN7L3B (ataxin 7 like 3B)
- ANKH (ANKH inorganic pyrophosphate transport regulator)
- NPIPA1 (nuclear pore complex interacting protein family member A1)
- CDC34 (cell division cycle 34, ubiquitin conjugating enzyme)
- TMEM138 (transmembrane protein 138)
- MRPL18 (mitochondrial ribosomal protein L18)
- VPS54 (VPS54 subunit of GARP complex)
- CCNF (cyclin F)
- CYTH3 (cytohesin 3)
- AKAP1 (A-kinase anchoring protein 1)
- ZFP37 (ZFP37 zinc finger protein)
- RHBDL1 (rhomboid like 1)
- HLA-DRB1 (major histocompatibility complex, class II, DR beta 1)
- MYL9 (myosin light chain 9)
- MRPS24 (mitochondrial ribosomal protein S24)
- ST8SIA2 (ST8 alpha-N-acetyl-neuraminide alpha-2,8-sialyltransferase 2)
- NFKBIE (NFKB inhibitor epsilon)
- TNNT2 (troponin T2, cardiac type)
- CDKN1B (cyclin dependent kinase inhibitor 1B)
- FABP5 (fatty acid binding protein 5)
- TTC9 (tetratricopeptide repeat domain 9)
- TSEN54 (tRNA splicing endonuclease subunit 54)
- TICAM2 (TIR domain containing adaptor molecule 2)
- NBPF26 (NBPF member 26)
- DGKI (diacylglycerol kinase iota)
- C2orf81 (chromosome 2 open reading frame 81)
- IRAK3 (interleukin 1 receptor associated kinase 3)
- GPR141 (G protein-coupled receptor 141)
- SLC48A1 (solute carrier family 48 member 1)
- NFX1 (nuclear transcription factor, X-box binding 1)
- NEDD8 (NEDD8 ubiquitin like modifier)
- PAWR (pro-apoptotic WT1 regulator)
- IGHMBP2 (immunoglobulin mu DNA binding protein 2)
- SREK1 (splicing regulatory glutamic acid and lysine rich protein 1)
- TRIM39 (tripartite motif containing 39)
- CHD1L (chromodomain helicase DNA binding protein 1 like)
- NTAN1 (N-terminal asparagine amidase)
- NXT2 (nuclear transport factor 2 like export factor 2)
- DNM1 (dynamin 1)
- ALKBH4 (alkB homolog 4, lysine demethylase)
- AGER (advanced glycosylation end-product specific receptor)
- IKZF1 (IKAROS family zinc finger 1)
- RASL11B (RAS like family 11 member B)
- LCAT (lecithin-cholesterol acyltransferase)
- MMP14 (matrix metallopeptidase 14)
- CCDC125 (coiled-coil domain containing 125)
- C14orf93 (chromosome 14 open reading frame 93)
- PPP6R2 (protein phosphatase 6 regulatory subunit 2)
- FOXM1 (forkhead box M1)
- PPL (periplakin)
- DIPK1A (divergent protein kinase domain 1A)
- ZNF385B (zinc finger protein 385B)
- RIC8A (RIC8 guanine nucleotide exchange factor A)
- RASAL2 (RAS protein activator like 2)
- SRSF10 (serine and arginine rich splicing factor 10)
- ARSJ (arylsulfatase family member J)
- AK2 (adenylate kinase 2)
- POLI (DNA polymerase iota)
- ULK3 (unc-51 like kinase 3)
- YOD1 (YOD1 deubiquitinase)
- CCNG2 (cyclin G2)
- METTL2A (methyltransferase 2A, tRNA N3-cytidine)
- TFAP4 (transcription factor AP-4)
- MB21D2 (Mab-21 domain containing 2)
- EMG1 (EMG1 N1-specific pseudouridine methyltransferase)
- SERPING1 (serpin family G member 1)
- PCBP3 (poly(rC) binding protein 3)
- ZCCHC4 (zinc finger CCHC-type containing 4)
- INKA2 (inka box actin regulator 2)
- PDZD8 (PDZ domain containing 8)
- ATP8B1 (ATPase phospholipid transporting 8B1)
- COX10 (cytochrome c oxidase assembly factor heme A:farnesyltransferase COX10)
- SLC1A6 (solute carrier family 1 member 6)
- TIMM17A (translocase of inner mitochondrial membrane 17A)
- CNOT9 (CCR4-NOT transcription complex subunit 9)
- UFM1 (ubiquitin fold modifier 1)
